GSE157594 5 V 2 NICOTINAMIDE MOUSE
Mus musculus, Enrichr library RummaGEO DrugPerturbations 2025

Study: GSE157594
Set type: genes differentially expressed after treatment with a drug or compound
Resource: https://rummageo.com/

Up-regulated or higher (1369):
A4gnt, Abcc1, Abcc2, Abcc4, Abcc9, Abcd2, Abce1, Acaca, Acacb, Acad11, Acadsb, Acbd5, Acot12, Acot9, Acp2, Acp6, Acsm5, Acss2, Acta2, Acvr1c, Adam10, Adam12, Adamtsl1, Adamtsl5, Adarb2,
Adgre5, Adgrf5, ADH1C, Adhfe1, Adig, Adipoq, Adipor1, Adipor2, Adprm, Adrb3, Adss1, Aebp1, Agtpbp1, Ak7, Akap3, Akap7, Akap8l, Akip1, Akr1e1, Aktip, Alcam, Aldh1l1, Aldoa, Alg10, Alkbh3,
Alpk2, Anapc10, Anapc16, Ankmy2, Ankrd13a, Ankrd27, Ankrd40, Ankrd49, Anp32a, Anp32b, Anxa11, Anxa2, Anxa7, Aoc3, Ap1ar, Ap2m1, Ap3b1, Ap3m1, Apela, Aplf, Aplp2, Apod, Apol6, Aqp6, Arglu1,
Arhgap18, Arhgap29, Arhgdib, Arhgef11, Arhgef3, Arhgef39, Arhgef6, Arhgef7, Arl15, Arl8a, Arpc2, Arsk, Art3, Asah1, Asb11, Asb15, Atg12, Atg4c, Atg9a, Atn1, Atosa, Atp1b2, Atp2b4, Atp5f1c, Atp5if1,
Atp5mc2, Atp5pb, Atp6v0a4, Atp6v0d2, Atp6v0e, Atp6v1b1, Atp6v1d, Aup1, Axdnd1, B2m, B3galt2, B3glct, Babam1, Babam2, Bag1, Bak1, Baz2b, Bbs7, Bcap29, Bcar1, Bcar3, Bche, Bean1, Bend7, Bhmt2,
Bicral, Bloc1s5, Bloc1s6, Bltp1, Bola3, Bpgm, Brap, Brcc3, Brd7, Brix1, Btf3l4, Btnl9, Bzw2, C1galt1c1, C1qtnf7, C8a, Cab39l, Cabcoco1, Cabp7, Calm2, Capn1, Capn2, Capn7, Capns1, Ca3,
Casc3, Cav1, Cavin1, Cavin2, Cavin3, Ccbe1, Ccdc112, Ccdc152, Ccdc158, Ccdc181, Ccdc28a, Ccdc3, Ccdc59, Ccdc62, Ccdc66, Ccdc80, Ccdc90b, Ccdc9b, Cckar, Ccl25, Ccng1, Cd151, Cd200, Cd24a, Cd2ap,
Cd300lg, Cd34, Cd82, Cdadc1, Cdc26, Cdc37, Cdc5l, Cdh5, Cdk5, Cdo1, Cdsn, Cenpc1, Cenpv, Cenpw, Cep15, Cep162, Cep57l1, Cep83, Cep85, Cers2, Cetn3, Cfap20, Cfap36, Cfap46, Cfap68,
Cfd, Cfdp1, Cflar, Chchd1, Chchd5, Chd1l, Chdh, Chm, Chmp1b, Chmp2a, Chmp3, Chmp4b, Chn2, Chrac1, Chrdl1, Chst12, Cibar1, Cic, Cidea, Cidec, Cilk1, Cited2, Ciz1, CKMT1B, Cldn2,
Clint1, Clta, Clu, Clybl, Cma1, Cnih1, Cnih4, Cnn3, Cnot8, Cntd1, Cntln, Col6a5, Commd3, Copa, Copb1, Copb2, Cops3, Cops4, Cops7a, Cox20, Cox6b2, Cox7b, Cox7c, Cp, Cpt1b,
Cpxm2, Cr1l, Crat, Creb3l1, Creg1, Crnkl1, Crtap, Cs, Csnk1g2, Csnk1g3, Csrp1, Ctbs, Ctdsp1, Ctnna1, Ctnnd1, Ctsa, Ctsh, Ctso, Cuedc2, Cul3, Cwc15, Cwc22, Cwh43, Cxcl12, Cyb5b,
Cyp17a1, Cyp27a1, Cyp2e1, Cyp51, Dand5, Dazap2, Dcaf6, Dclre1a, Dcn, Dctn6, Ddah1, Ddx1, Ddx10, Ddx18, Ddx27, Ddx59, Dennd10, Dennd6b, Denr, Dglucy, Dhdh, Dhx40, Dis3l, Dlat, Dlc1,
Dlg3, Dlgap4, Dmac2, Dmac2l, Dmbx1, Dmrt2, Dnaaf10, Dnajb6, Dnajc15, Dnajc21, Dnajc30, Dnajc8, Dnm1l, Dnpep, Dnttip2, Dock11, Dpy30, Dram2, Drosha, Dstn, Dtnbp1, Dym, Dynlrb1, Ebag9, Ebf4,
Ebna1bp2, Ebp, Echdc1, Echdc3, Eci1, Ecscr, Eef1a1, Eef1akmt2, Efemp1, Efhd1, Egln3, Ehd2, Eif2a, Eif2d, Eif2s1, Eif3a, Eif3e, Eif3h, Eif3l, Eif4ebp1, Eif5b, Elac1, Elmo3, Elovl5, Elp2,
Emc2, Emcn, Enpp5, Entpd5, Eny2, Eogt, Epb41l2, Epb41l4b, Epc2, Ephb2, Ephx1, Eps15l1, Erbb3, Erbin, Ercc1, Erg28, Erlec1, Erlin2, Ermp1, Esrrb, Esrrg, Ess2, Etfdh, Etnppl, Eva1c,
Exoc4, Exosc1, Exosc10, Ezh1, Fabp4, Fabp5, Fads1, Faf2, Fam107a, Fam110c, Fam13a, Fam149b, Fam193a, Fam216a, Fam32a, Fam81a, Fasn, Fastk, Fbxo22, Fbxo8, Fbxw5, Fcf1, Fech, Fermt2, Fgfbp1,
Fgfbp3, Fgg, Fhip2a, Fip1l1, Fkbp3, Fmo1, Fmo2, Fmo3, Fmo4, Foxp2, Frg1, Frmd4a, Frmpd4, Fsaf1, Fstl3, Fto, Fubp1, Fxyd1, Fzd1, Fzd4, G6pdx, Gabarap, Gabpa, Gal3st4, Galnt11,
Galnt15, Gapdh, Gas1, Gbe1, Gclm, Gdi1, Gdi2, Gdpd3, Gfm1, Galt, Ghrhr, Gimap4, Ginm1, Gipc2, Git1, Gjb1, Gkap1, Glod4, Glrx3, Glt1d1, Gltp, Glud1, Glyr1, Cycs, Gnai2,
Gnat1, Gng12, Gng5, Gngt2, Gnl2, Gnpda2, Gnptab, Golga2, Golga5, Golga7, Golm2, Gpam, Gpatch11, Gpbp1, Gpc3, Gpd1l, Gpkow, Gpr143, Gpr179, Gps2, Gpx1, Gpx4, Gpx6, Gpx8, Grip2,
Gsk3a, Gsn, Gspt1, Gsto1, Gstz1, Gtf2b, Gtf2ird1, Gtf3c6, Gtpbp10, Gucd1, Gzf1, Hacd4, Hadha, Hbp1, Hcar1, Hcar2, Hcfc1r1, Hdac2, Hdgf, Hemk2, Herpud2, Hgd, Hibch, Hint1, Hivep1,
Hmcn2, Hmg20a, Hmga1, Hmgb1, Hmgcs1, Hmgn3, Hmgn5, Hnrnpa3, Hnrnpc, Hnrnph2, Hnrnpk, Hnrnpul1, Hoxa10, Hoxb8, Hoxb9, Hoxc10, Hoxc6, Hsd17b10, Hsd17b12, Hsd17b2, Hsd17b4, Hsdl2, Hspa9, Hspb6, Hspb8,
Htra3, Hvcn1, Hypk, Dap, Ide, Idh3g, Ido2, Ids, Ifnar2, Ift46, Ift52, Ift57, Igbp1, Igfbp1, Igfbp5, Ik, Il23r, Ilk, Immt, Ing2, Ing3, Ino80c, Inpp5e, Insl6, Ints2,
Ints4, Ints9, Ipcef1, Iqgap2, Irf2, Isca1, Isca2, Iscu, Islr, Itfg1, Itgb3bp, Itih5, Jcad, Jdp2, Jmjd1c, Kars1, Kat5, Kcmf1, Kcnj15, Kcnj8, Kcnq1, Kdf1, Kdm4a, Khdc4, KIAA0586,
KIAA1217, Kics2, Kif24, Kiz, Klb, Klf11, Klhdc1, Klhdc7a, Klhl20, Krcc1, Krit1, L1cam, Lactb, Lactb2, Lad1, Lamtor2, Lclat1, Ldb2, Dld, Ldlrad3, Ldlrad4, Lep, Lgals12, Lgals8, Lgals9,
Lias, Lipe, Lmntd1, Lnx1, Lpar6, Lpcat3, Sap25, Lrch4, Lrrn4, Lrrc17, Lrrc19, Lrrc56, Lrrc66, Lrrfip1, Lrrfip2, Ltc4s, Ltv1, Lyplal1, Lyrm4, Lyrm7, Mad2l2, Mafk, Manea, Maob, Map2k4, Map4k3, Map7d1,
Mapk3, Mapkapk5, Mapre1, Max, Mbd2, Mbnl2, Mcam, Mcoln3, Mctp2, Med8, Med9, Mef2a, Men1, Metap1d, Mettl17, Mettl22, Mettl27, Mff, Mfng, Mgst1, Mia2, Mia3, Mims1, Mink1, Mip,
Mkrn2, Mlf2, Mllt10, Mmachc, Mmd, Mnmip1, Mob3b, Mok, Mpc1, Mphosph6, Mr1, Mras, Mrpl13, Mrpl23, Mrpl32, Mrpl39, Mrpl40, Mrpl42, Mrpl48, Mrps15, Mrps2, Mrps30, Mrps31, Mrps5, Mrps9,
Mrtfa, Msh2, Msl2, Msl3, Mta3, Mterf2, Mtmr2, Mtrf1, Mttp, Mtus1, Muc1, Muc20, Mxi1, Mycbpap, Myh11, Myl1, Myl6, Myl9, Myo1c, Myoc, Myzap, N4bp2, Naa35, Nabp2, Nampt,
Nat8l, Nbr1, Ncoa6, Ndc1, Ndrg3, Ndufa12, Ndufs1, Ndufv2, Nedd4, Nelfa, Nemf, Nfatc4, Nfe2l2, Nfkbib, Nfu1, Nfyc, Ngf, Nicn1, Nipal2, Nme7, Nnmt, Noc2l, Noct, Nol8, Nono,
Nop10, Nop9, Nopchap1, Nox1, Npat, Npm1, Nptn, Npy, Nqo1, Nr1d1, Nr1h2, Nr2c1, Nrdc, Nsa2, Nsdhl, Nsmce2, Nsmce4a, Nt5c2, Nt5dc2, Nub1, Nucb1, Nucb2, Nudcd2, Nudt12, Nudt7,
Nup88, Nxph4, Odr4, Ofd1, Ola1, Olfm1, Opa1, Ophn1, Optn, Or52r1, Orc2, Orc3, Orm1, Osbpl1a, Osbpl3, Osgepl1, Otop1, Otud5, Oxa1l, Oxnad1, Pa2g4, Pacsin2, Paf1, Paip2, Palmd,
Parm1, Parn, Parp3, Parp6, Parp9, Pbdc1, Pcbp2, Pcna, Pcnp, Pcnx1, Pcp4l1, Pdap1, Pdcd10, Pdcd6ip, Pdcl3, Pde1a, Pde1c, Pde3b, Pde9a, Pdha1, Pdhb, Pdhx, Pdilt, Pdk4, Pdxk,
Pdzd11, Pecam1, Peds1, Penk, Pes1, Pex14, Pex3, Pgd, Pigf, Pgm1, Pgm5, Phactr2, Phactr4, Phax, Phf12, Phf3, Phkg2, Phldb2, Phlpp1, Phyh, Pias2, Pierce2, Pigq, Pigr, Pigx,
Pim1, Pip5k1c, Pipox, Pisd, Pitpna, Pitpnb, Pitpnm2, Pitrm1, Pkib, Pkm, Pkn1, Pak1, Pkn2, Pkp2, Pkp4, Plaat3, Plagl1, Plcb4, Plekho1, Plin1, Plpbp, Plpp3, Plpp6, Plscr4, Pm20d1, Pmepa1,
Pms1, Pmvk, Pnp, Pnpla1, Pnpla2, Pnpt1, Pnrc2, Polr2j, Polr3c, Polr3h, Pon3, Postn, Pp2d1, Ppargc1a, Ppia, Ppig, Ppil3, Ppip5k1, Ppp1r15a, Ppp1r1b, Ppp2ca, Ppp2r2a, Ppp2r5a, Ppp2r5d, Pqbp1,
Prdm1, Prelid1, Prelid3b, Prkab1, Prkar2b, Prkca, Prkcq, Prkd3, Prmt5, Prpf8, Prr13, Prr14, Prr16, Prrc2a, Prrx1, Prss57, Prune1, Prune2, Psip1, Psma1, Psma3, Psma4, Psmb2, Psmd1, Psmd7,
Psmd8, Psme3, Psme3ip1, Psmg1, Ptbp3, Ptcd3, Ptgr3, Ptpn2, Ptpn6, Ptpra, Ptprcap, Pttg1, Pum1, Pus3, Pxk, Pxn, Pygl, Qtman, R3hcc1, R3hdm1, R3hdm2, Rab10, Rab11b, Rab11fip2, Rab11fip3,
Rab12, Rab35, Rab3d, Rab3gap1, Rab3ip, Rab5b, Rab6a, Rab7, Rab8a, Rabl3, Rac1, Rad21, Rad23b, Rai14, Rala, Ralgapa1, Ralgps1, Ranbp1, Rap1gap, Rapgef5, Rarres2, Rars1, Rars2, Rasgrp3, Rasgrp4,
Rassf6, Rb1, Rbbp8, Rbbp9, Rbfa, Rbis, Rbks, Rbl2, Rbm17, Rbm39, Rbm6, Rbpms, Rcbtb2, REN, Retn, Rexo1, Rexo2, Rexo4, Rfesd, Rhbdd1, Rhoa, Ribc1, Rin2, Rassf4, Ripk1, Rmc1,
Rnf13, Zfp36, Rnf185, Rnf25, Rnf4, Rnps1, Rp9, Rpain, Rpap3, Rpf1, Rph3al, Rpl10a, Rpl12, Rpl15, Rpl17, Rpl18a, Rpl19, Rpl21, Rpl23, Rpl23a, Rpl27a, Rpl28, Rpl31, Rpl36a, Rpl4,
Rpl5, Rpl7a, Rpp30, Rps16, Rps20, Rps23, Rps24, Rps26, Rps27a, Rps28, Rps3a1, Rpsa, Rpusd1, Rraga, Rspo1, Rsrc1, Rsrc2, Rsu1, Rtca, Rtn3, Rtraf, Rxylt1, S100a1, S100a11, Samd1,
Samd12, Sap30bp, Sarnp, Saxo2, Sbds, Sbf2, Sc5d, Scaf11, Sccpdh, Scgb1c1, Scnn1a, Scnn1b, Scyl1, Sec31a, Sec61g, Sec63, Seh1l, Selenof, Selenos, Sema6d, Senp6, Septin6, Septin8, SERF1B, Serinc1,
Serinc3, Setd2, Setd3, Setdb2, Sf3b2, Sf3b6, Sfr1, Sfxn1, Sfxn3, Sgce, Sgpp1, Sgta, Sh2d3c, Sh2d4a, Sh3bp5, Sh3glb1, Sh3kbp1, Shisa3, Shisa4, Shisa5, Shoc2, Sidt2, Siglec1, Sin3a, Sipa1l3,
Skic8, Sla2, Slc11a1, Slc1a3, Slc23a2, Slc25a12, Slc25a22, Slc25a23, Slc25a35, Slc25a36, Slc25a46, Slc2a4, Slc30a5, Slc30a7, Slc35d2, Slc38a3, Slc38a6, Slc39a13, Slc41a1, Slc41a2, Slc43a1, Slc43a3, Slc44a3, Slc4a1, Slc50a1,
Slc7a10, Slc8a1, SLCO6A1, Slk, Slu7, Smad2, Smap2, Smarcc2, Smarce1, Smc1a, Smoc1, Smoc2, Snapc5, Snapin, Sncg, Snrpd3, Snx14, Snx2, Snx22, Snx3, Snx4, Snx7, Snx9, Xdh, Sort1,
Sostdc1, Sp3, Sparcl1, Spata6, Spred2, Sqor, Srd5a1, Srp72, Srr, Srrd, Srrm1, Srsf2, Ssb, Ssr3, Ssrp1, St3gal1, St3gal6, St6galnac3, Stambp, Stat2, Stau1, Steap4, Stk24, Stk39, Stom,
Stoml2, Stpg1, Stx5a, Stx8, Suclg1, Suds3, Sugp1, Sugt1, Sulf2, Sumo2, Suox, Supv3l1, Surf1, Surf2, Susd4, Swi5, Syde1, Syf2, Tab2, Taf10, Taf6, Taf9, Tank, Tbc1d17, Tbce,
Tbkbp1, Tbrg1, Tceal1, Tceanc2, Tcf25, Tcof1, Tecr, Tenm3, Tes, Tfb2m, Tfdp1, Tgfbrap1, Tgif1, Thap7, Thrap3, Thrsp, Thtpa, Thyn1, Tigar, Timm21, Timp2, Tlk1, Tlk2, Tm2d1, Tmco1,
Tmco4, Tmed2, Tmeff1, Tmem106a, Tmem106b, Tmem131, Tmem139, Tmem140, Tmem161b, Tmem174, Tmem175, Tmem184c, Tmem192, Tmem209, Tmem243, Tmem26, Tmem267, Tmem52b, Tmem69, Tmem94, Tmprss2, Tmtc1, Tmub1, Tmx2, Tns2,
Tox3, TP53BP2, Tpd52l1, Tpm1, Tpm3, Tpm4, Tpmt, Tpr, Tprg1l, Tprkb, Trappc1, Trappc6b, Trdmt1, Trex1, Trh, Trim26, Trim44, Trim68, Trmt5, Trp53, Trp53inp1, Trpv5, Tsc2, Tsg101, Tspyl2,
Ttc19, Ttc33, Ttll10, Tubgcp2, Tubgcp4, Tusc2, Tut4, Twist1, Txndc9, Txnip, Tyms, U2surp, Ubap2l, Ube2b, Ube2d1, Ube2e2, Ube2f, Ube2i, Ube2k, Ube2l3, Ube2m, Ube2r2, Ube2v1, Ube3b, Ubl5,
Ubl7, Ublcp1, Ubr3, Ubxn1, Uchl3, Ufl1, Ufm1, Ufsp2, Ugdh, Uimc1, Upk3b, Uqcrc2, Uri1, Urm1, Uroc1, Usb1, Usf2, Usp1, Usp50, Usp8, Utp3, Utp4, Vars2, Vcf2, Vdr,
Vim, Vmac, Vnn1, Vps25, Vps26a, Vps28, Vps33a, Vps39, Vps41, Vps72, Vwa8, Wac, WASHC2C, Washc3, Wbp11, Wdr41, Wdr43, Wdr93, Wdsub1, Wfdc1, Wnk1, Xab2, Xpa, Xpo6, Xrcc4,
Xrcc6, Xrn2, Ybx1, Ypel1, Ywhae, Ywhah, Zbtb39, Zc3h14, Zcrb1, Zdhhc9, Zeb1, Zer1, Zfand1, Zfand3, Zfp106, Zfp143, Zfp207, Zfp277, Zfp287, Zfp354c, Zfp36l2, Zfp414, Zfp422, Zfp609, Zfp703,
Zmat1, Zmat2, Zmiz1, Zmpste24, Zmym3, Zmynd10, Zmynd11, Zmynd12, ZNF292, ZNF362, ZNF384, Sp2, Zscan12, Zscan2, Zwint
